Organism: Homo sapiens
Source: Enrichr library RNAseq Automatic GEO Signatures Human
Set type: genes differentially expressed between conditions of a GEO RNA-seq study

Up-regulated or higher (250):
ACSL5, ADAMTS9, APOBEC3G, APOL1, APOL2, APOL3, APOL6, ARL5B, ATF3, B2M, B3GNT2, B3GNT5, B4GALT1, B4GALT5, BATF2, BIRC3, BLZF1, BTN2A1, BTN3A1, BTN3A3, C1R, C1S, C3, CASP1, CASP7,
CASP8, CCL2, CCL20, CCL5, CD164, CD274, CD47, CD68, CEACAM1, CFB, CFLAR, CH507-9B2.1, CMTR1, CNP, COL8A1, CSF1, CSF2, CSF3, CTSS, CXCL1, CXCL16, CXCL2, CXCL3, CXCL8, DDX60L,
DENND5A, DNAJA1, DNAJB9, DOP1A, DRAM1, DTX3L, DUSP16, DUSP5, EBI3, EDN1, ELF1, ERAP2, FBXO6, FGF5, FMR1, FST, FYTTD1, GBP1, GBP3, GBP4, GCH1, GIMAP2, GMPR, GOLM1, GPR180,
GPRC5B, GTPBP1, H1-0, HDAC9, HERC5, HIF1A, HLA-A, HLA-B, HLA-C, HLA-E, HLA-F, HLA-H, ICAM1, ICOSLG, IFI16, IFI30, IFI35, IFIH1, IFIT2, IFIT3, IFIT5, IFITM3, IL15RA, IL18BP, IL1A,
IL1B, IL1R1, IL4I1, IL6, IL7R, IRAK2, IRF1, ISG20, JADE2, LAMP3, LAP3, LGALS8, LGALS9, LGMN, LIF, LIFR, LIPG, LY6E, MASTL, MFSD12, MLKL, MOV10, MTF1, MYD88, N4BP1,
NAMPT, NAMPTP1, NAPA, NBN, NCOA7, NFKB1, NFKB2, NFKBIA, NFKBIZ, NLRC5, NMI, NOCT, NT5C3A, NT5E, NUAK2, NUB1, OASL, OGFR, OPTN, P2RX4, PANX1, PARP12, PARP14, PATL1, PDCD1LG2,
PDGFRL, PDZD2, PHACTR4, PI4K2B, PLAT, PLPP3, PLSCR1, PMAIP1, PML, PNPT1, PPM1K, PSMB10, PSMB8, PSMB9, PSME1, PSME2, PTGS2, PTX3, RASGRP3, RIGI, RIN2, RIPK2, RND3, RNF114, RNF149,
RNF213, ROBO1, SAMD9, SAMD9L, SAMHD1, SAT1, SCARB2, SDC4, SECTM1, SELE, SHFL, SLC25A28, SLC25A37, SLC2A6, SLC38A5, SLC41A2, SLC7A2, SLFN5, SOD2, SP100, SP110, SPSB1, SQOR, STAT2, SUSD6,
TAP1, TAP2, TAPBP, TCIM, TDRD7, THEMIS2, THSD1, TIPARP, TLR2, TLR3, TMEM106A, TMEM171, TMEM62, TNF, TNFAIP2, TNFAIP3, TNFRSF10A, TNFSF10, TNFSF18, TNIP1, TNIP3, TRAF1, TRAFD1, TRANK1, TREX1,
TRIM21, TRIM22, TRIM24, TRIM26, TRIM38, TRIM5, TRIM69, TYMP, UBA7, UBD, UBE2L6, UBE2Z, UGCG, UNC93B1, USP15, USP18, VCAM1, WARS1, WTAP, XBP1, XRN1, ZC3H12A, ZC3H12C, ZC3HAV1, ZNFX1

Down-regulated or lower (250):
ACO1, ACTG1, ADAM19, ADGRA3, ADGRG1, ADI1, ADIRF, AGBL5, AHCY, AHNAK2, AKR1B1, ALDH4A1, ALDH7A1, ANTXR1, ANXA2, APLP2, APOLD1, ARHGDIB, ARPC1A, ARRB1, BNIP3L, BTG2, C1QTNF5, CAPN2, CAT,
CCNG1, CD24, CDCA7L, CDH13, CDH24, CERK, CHP1, CLDN11, CLEC14A, CMBL, CNN2, COL13A1, COL4A5, COL4A6, COPS6, CRIP2, CRTAP, CRYL1, CSRP1, CTNNBIP1, CYFIP2, CYYR1, DBNDD1, DIXDC1, DNASE1L1,
DUSP4, ECI2, EDIL3, EEF1A1, EEF1B2, EEF1G, EEF2, EIF3F, EIF3L, EIF4B, EIF4EBP2, ELK3, EMCN, ENC1, EXTL3, F2R, FAM124B, FAM168B, FAM171A1, FAM89B, FARP1, FBLIM1, FDXR, FHL1, FHOD1,
FKBP1A, FRY, FSCN1, G6PD, GALNT10, GAPDH, GASK1B, GDPD5, GJA1, GNG12, GPC1, GPX1, GSTA4, H2AZ2, HES2, HHIP, HMGA1, HNRNPA1, IL13RA1, IL33, IMPDH1, IMPDH2, ITGA6, KCNK6, KCTD12,
KIAA1549L, KIF1C, KLF12, KLHL4, KRT18, KRT19, KRT7, KRT80, LAMA4, LDHA, LDHB, LIMCH1, LOX, LRP5, LTA4H, LTBP2, MAPKAP1, MARCHF4, MEST, MEX3A, MFNG, MGAT4B, MGAT5, MICAL2, MIMS2,
MMP1, MMP16, MMP2, MMRN2, MPZL2, MSI2, MXRA7, MYO1D, NCS1, NEK6, NME4, NOP53, NOS3, NSG1, NT5DC2, NTN4, ODC1, OXA1L, PABPC1, PABPC4, PBX1, PBXIP1, PCYOX1, PEBP1, PHKB,
PIDD1, PIK3IP1, PINK1, PKIA, PKP4, PLAU, PLCD3, PMEPA1, POSTN, PPM1F, PRDX2, PRKACB, PRKAR2B, PRXL2A, PTPN22, PYGL, QARS, RAB3B, RACK1, RASSF2, RBM3, RFLNB, RGS4, RGS5, ROBO4,
RP11-61L23.2, RPL10A, RPL12, RPL13A, RPL14, RPL15, RPL17, RPL21, RPL23, RPL29, RPL3, RPL3P2, RPL4, RPL5, RPL6, RPL7, RPL7A, RPL8, RPL9P8, RPLP0, RPS2, RPS2P5, RPS3, RPS3A, RPS4X,
RPS4Y1, RPS6, RPSA, SCD5, SELENON, SELENOW, SEMA6C, SERPIND1, SHC3, SHROOM4, SLC25A23, SLC25A5, SLC25A6, SLC35E2B, SMS, SMURF2, SORT1, SOX4, SRPX, ST6GALNAC3, SUMF1, SUN2, TBC1D8, TGFBI, TIMP2,
TKT, TMEM256-PLSCR3, TNFRSF10D, TNFSF4, TP53, TP53I11, TP53I3, TP53INP1, TPCN1, TPM1, TPM2, TSPAN9, TTC3, TTL, TUBA1A, USP22, USP53, VASH1, VAT1, VIM, VTI1B, YBX1, ZCCHC24, ZMAT3, ZNF664

Gene list: Impact Mir-887-3P Pulmonary Microvascular GSE146063 1
Study: GSE146063
